Setd2 (DataSet_11_285)
Mus musculus, KnockTF

Method: differential expression after knockdown or knockout of a transcription factor or cofactor; direction is not given

Most changed genes, in the source's order (500):
Xist, Prl3d1, Prl8a9, Prl2c3, Prl2c2, Ces1g, Fgf14, Prl7b1, Adh7, Prl3d2, Pla2g4e, Sele, D630029K05Rik, Mir1929, Vmn2r79, Sox10, Tmem150b, Xlr4a, U90926, Xkr9, Col28a1, Gja3, Cadps, Slc7a14, Scn9a,
Gsdmc2, Tmprss11g, Oas1h, Bglap, Nnat, Gria1, Scgn, Mmp25, Enpp6, Tchhl1, Nlrp6, Slc22a2, Tmt1a2, Gm1720, 4930598F16Rik, Prl2c5, 9330159F19Rik, Tmem45a, Grid1, Tacr2, Nkx2-9, Galnt13, Unc5d, Mir484, Zfp804a,
Tmem233, Tbx18, Fxyd1, Hapstr2, Abcc2, Olfml1, Synpr, Slc4a10, Edil3, Tnr, Pdcd1lg2, Dmc1, Dsg1c, Slitrk2, Mgarp, D1Pas1, Padi6, Cnrip1, Fpr2, Dppa4, Prr19, Mir30c-1, Siglec15, 4930515G16Rik, Capn11,
Zfp1005, Dok5, Prl2a1, Gpr149, Lmod3, Gm11201, Pdx1, Akr1c18, Slc5a5, Cntnap5a, Card11, Adamdec1, Ido2, Idi2, Slc39a12, Hmx3, A930016O22Rik, Tmem212, Krt1, Foxb1, Dcc, Gad1, Rhox12, L1td1, Gsdmcl-ps,
Vmn1r43, Rspo3, Kank4, Oprl1, Ralyl, Tmprss11d, Cyp24a1, Tbx22, Sprr2f, Scn4a, Mpl, Gucy2e, Crisp2, Slc5a7, Glp1r, Armc12, Dkk1, Rbp4, Stmn3, Lctl, Nrxn2, Lpar3, Trim58, Srrm3, Kcna4,
Ppp1r3g, Best2, H2-Q1, Rubie, Mir1931, Gm1965, Pou5f2, Gm4349, 4933400F21Rik, C530044C16Rik, Mtcl3, Gsdmc3, Ifi205, Fgf10, Prm1, Chrna9, Cpne4, Jakmip3, Irgc, Pck1, Fmo2, Espnl, Spock1, Bean1, Pcdh10,
Serpinb9e, Gm7168, Hyal6, Gabrb3, Adora3, Tcf23, Chrne, Fabp7, Ryr2, Nr1i2, Oprk1, Ccdc3, Fmo4, Srms, Aadac, Btg4, Otud7a, Kctd8, Armc3, Ptger2, Six3, Cpa6, Il27, Penk, Serpinb12,
Speer1m, D6Ertd474e, Arl14epl, Il11ra3, 4930432M17Rik, B430010I23Rik, 9430041J12Rik, Gm10845, Gm5086, Tppp3, Col23a1, Grp, Pde4c, Sprr2g, Folh1, Gbp6, Tmem132c, Cort, Nxf3, Ctnna3, Fam163a, Lrrc4c, Cd96, Tex29, Dscaml1,
Rnf133, Pld5, Caln1, 1700060C20Rik, 1700110K17Rik, Sprr2h, Sox15, Spmip6, Adamtsl2, Zfp366, Myh13, Adamtsl3, Rims4, Tmc1, Pilrb2, Wfdc18, Arsi, Slc9b2, Mmp13, Prss56, Gp1bb, Ttc9b, Coch, Serpina3n, Tnfsf11,
Drc11, Galnt5, Lrriq4, Morn3, Slc6a13, Dyrk4, Lypd5, Slco2b1, Phxr4, Scg3, Lum, Cfap263, 2810032G03Rik, Actrt3, Kcna6, Ifi44l, Tfap2e, Onecut3, Cstad, Inhbe, Zscan4c, Mtnr1a, 4930583K01Rik, Zfp663, Prtn3,
Xcr1, 4921509C19Rik, Lyg2, Cav3, Vmn1r51, Mir200a, Insl5, Gm4841, Foxr2, 4930503E14Rik, Hus1b, Actl10, D830026I12Rik, Gm11978, E130215H24Rik, Mir1950, Krtap4-8, 4930467D21Rik, Lhb, Serpinb2, Bche, Cdh22, Snph, Crnn, Kprp,
Ambp, Rasgrp4, Mmp1b, Sprr2e, Ddx60, Astn1, Sv2c, Habp2, Stxbp5l, Sod3, Cd28, Kcp, Prokr2, Pou6f2, Asic2, Ciita, Pianp, Nlgn3, Cplx3, Krt13, Rdh16, Timm8a2, 4930547E08Rik, Vgf, Lce1g,
Psd2, Csn3, Ifi203, D030018L15Rik, Hnf4a, Dntt, Tnn, Slc30a3, Foxp2, Trpm1, Acsm2, Lipc, Kcnmb2, Mfap4, Catsperb, Gli2, Catsperg2, Tmem202, Treml2, Trim75, Slfn1, Rasgef1b, 1110028F18Rik, Ctla2a, Apol9a,
Sp8, Abcc8, Vstm2a, Ecel1, Npy, Stk32c, 9130024F11Rik, Kcnip1, Psg19, Tll2, Rlbp1, 2010308F09Rik, Ebf2, Qprt, Irs3, Gm20753, Camk2a, Clrn3, Mlph, Tnnc2, Shc3, Sox30, Stmn2, Dmrta1, Myrf,
Il12rb1, Fscn2, Cd22, Muc15, Nrgn, Popdc2, Myrfl, Pla2g5, Pyroxd2, Fam171b, Oas3, Foxf2, Rspo4, Apbb1ip, Tgtp2, Btnl9, Abcb4, Meox1, Pax3, Zp3, Cadm3, Scube2, Wnt2, Tex22, H2-M2,
Gsdma2, Slc13a3, Zc2hc1b, Slc7a15, Asgr1, Foxg1, Tomm20l, Trpc7, Esx1, Hes7, Crip3, Jakmip2, Cplx4, Cd6, Ms4a10, Col19a1, Lrat, Hes3, Klrg1, Atp2b2, Acan, Stx1b, Mmp21, Tpte, Isl2,
Trf, Pkd1l2, C8a, Trpm8, H2-Aa, Pln, Cldnd2, Got1l1, Prima1, Notum, Ifnk, Hfm1, A530064D06Rik, Nkx2-6, Gm4922, Fpr1, Adra1a, 4933440M02Rik, Mc4r, Kcnv2, Speer4b, Prss38, Dscam, Abca16, Cacng8,
4931431C16Rik, 4933427D06Rik, Tas2r135, Kcnq3, Cngb3, Mab21l1, Ppp1r2-ps3, Tsks, Fmr1nb, Mir10b, Mir98, Mir107, Cma2, Dsg1a, Runx3, Dppa2, Smim9, Cyp2d37-ps, Gm15217, 5730416F02Rik, Cyp2j8, Gm15987, 4933406I18Rik, Mir1934, Mir1947,
Abhd12b, Zscan4d, Kcnmb3, Mir3091, Spata31e3, Gm5177, 9330175M20Rik, Lce1d, C030018K13Rik, Zfpm2, Keg1, Ltf, Agt, Ptx3, Thy1, Optc, Rtp4, Krt17, Pax5, Hand1, Prl7d1, Gtsf1l, Fut9, Egfl6, Ifi202b,
Syndig1, Dema1, Muc2, 0610043K17Rik, Aatk, Acvr1c, Edn3, Anks4b, Aard, Vwa7, Shank1, Ifit1, Ly6c2, Lipk, Yipf7, Cdhr2, Npy1r, Gsg1l, Smyd1, Psg20, Spag8, Cyp2c65, Myo18b, 1700125H03Rik, Chgb
